CPC014 SKB 24H-ei-293-10.0
Homo sapiens, Enrichr library LINCS L1000 Chem Pert

Set type: genes differentially expressed after treatment with a drug or compound
Resource: https://clue.io/

Up-regulated or higher (128):
ABHD2 ATXN10 NRSN2 CDC42 ADSS2 GNG5 EN1 METTL4 LOC100170939 NPR3 NALF2 CLCNKB PAH GPRASP3 HLA-DRA FKBP1A NPAS1 NRTN PPP1R12B IPO7 CCDC7 CTRB2 MPP3 ALDH3A1 ARHGAP35
CBFA2T2 IQCH LRFN4 ATOSB NR2F6 OLFML2B DIPK2B NPAS2 CD68 RETSAT BRAP ITGB5 CALU TMEM106C ADRB3 NOX4 MRPL24 ATP6V0C PRDM5 CARMIL1 NOX5 CAND1 PIGF HUNK ALOX5AP
NR0B1 C11orf71 ALDOB COX7C BBIP1 DPYSL4 TAF1A PTPRF CCDC59 DLEC1 KCND3 RPAP1 CD40 HSPG2 PPIB ESR1 APOA1 TGM5 CDC14B ITM2B ARHGAP33 IFT20 LRP4 CPA2 DDX27
PRCP TAF6 CASQ1 ELK4 UTP14A NFX1 CYB5R2 HAT1 XBP1 DRD1 ITIH4 KCNJ12 ATP6V0E1 ATP5MJ FMR1 ATP2A3 GM2A TCF12 ANAPC5 SHTN1 ABCE1 LRP3 ITPK1 KIF18B TMPRSS3
KLK13 KIR3DL1 PPAN OGT ADARB1 TAF1D NR3C1 WFDC8 ETF1 ZNF493 DICER1 PYY BBS10 KIR3DX1 NPR2 SMC3 PPP1R13L CCNC GFAP BBX ZSWIM8 PPID PMS2P3 APMAP ENPP1
DGCR8 ITGA2B KLHL20

Down-regulated or lower (144):
- ABHD17A (abhydrolase domain containing 17A, depalmitoylase)
- ACKR5 (atypical chemokine receptor 5)
- ACOX3 (acyl-CoA oxidase 3, pristanoyl)
- ADAMTS2 (ADAM metallopeptidase with thrombospondin type 1 motif 2)
- ADCY10 (adenylate cyclase 10)
- ADD1 (adducin 1)
- ADH5 (alcohol dehydrogenase 5 (class III), chi polypeptide)
- ADH7 (alcohol dehydrogenase 7 (class IV), mu or sigma polypeptide)
- AIM2 (absent in melanoma 2)
- AKAP10 (A-kinase anchoring protein 10)
- ALDH7A1 (aldehyde dehydrogenase 7 family member A1)
- AMACR (alpha-methylacyl-CoA racemase)
- AMPD3 (adenosine monophosphate deaminase 3)
- AP3S2 (adaptor related protein complex 3 subunit sigma 2)
- AP5S1 (adaptor related protein complex 5 subunit sigma 1)
- APOE (apolipoprotein E)
- ARHGAP25 (Rho GTPase activating protein 25)
- ARL3 (ARF like GTPase 3)
- ATF6 (activating transcription factor 6)
- ATP2C1 (ATPase secretory pathway Ca2+ transporting 1)
- ATXN7L1 (ataxin 7 like 1)
- AUP1 (AUP1 lipid droplet regulating VLDL assembly factor)
- AURKA (aurora kinase A)
- BCR (BCR activator of RhoGEF and GTPase)
- BECN1 (beclin 1)
- BLOC1S1 (biogenesis of lysosomal organelles complex 1 subunit 1)
- BSPRY (B-box and SPRY domain containing)
- C8A (complement C8 alpha chain)
- CALM1 (calmodulin 1)
- CALML5 (calmodulin like 5)
- CAND1 (cullin associated and neddylation dissociated 1)
- CASP3 (caspase 3)
- CCDC144A (coiled-coil domain containing 144A)
- CD63 (CD63 molecule)
- CD84 (CD84 molecule)
- CDK9 (cyclin dependent kinase 9)
- CENPC (centromere protein C)
- CEP83 (centrosomal protein 83)
- CHIC2 (cysteine rich hydrophobic domain 2)
- CHMP6 (charged multivesicular body protein 6)
- CHRNA6 (cholinergic receptor nicotinic alpha 6 subunit)
- CLDN18 (claudin 18)
- CLEC4A (C-type lectin domain family 4 member A)
- CNOT4 (CCR4-NOT transcription complex subunit 4)
- COASY (Coenzyme A synthase)
- COG2 (component of oligomeric golgi complex 2)
- COPA (coat protein complex I subunit alpha)
- COQ8A (coenzyme Q8A)
- CORO1A (coronin 1A)
- CPOX (coproporphyrinogen oxidase)
- CRB1 (crumbs cell polarity complex component 1)
- CREBBP (CREB binding lysine acetyltransferase)
- CRYGC (crystallin gamma C)
- CRYZ (crystallin zeta)
- CTNND1 (catenin delta 1)
- CTSE (cathepsin E)
- CYP4A11 (cytochrome P450 family 4 subfamily A member 11)
- DCAF7 (DDB1 and CUL4 associated factor 7)
- DDX19A (DEAD-box helicase 19A)
- DHRS2 (dehydrogenase/reductase 2)
- DKC1 (dyskerin pseudouridine synthase 1)
- DLGAP2 (DLG associated protein 2)
- DNAH17 (dynein axonemal heavy chain 17)
- DNAH3 (dynein axonemal heavy chain 3)
- DNAJC4 (DnaJ heat shock protein family (Hsp40) member C4)
- DNALI1 (dynein axonemal light intermediate chain 1)
- DTNB (dystrobrevin beta)
- DUS2 (dihydrouridine synthase 2)
- EGFR (epidermal growth factor receptor)
- EGR1 (early growth response 1)
- EML3 (EMAP like 3)
- ENGASE (endo-beta-N-acetylglucosaminidase)
- ENTREP3 (endosomal transmembrane epsin interactor 3)
- EPHB1 (EPH receptor B1)
- ESRRA (estrogen related receptor alpha)
- ETV4 (ETS variant transcription factor 4)
- EXOC7 (exocyst complex component 7)
- F7 (coagulation factor VII)
- FAP (fibroblast activation protein alpha)
- FBXO11 (F-box protein 11)
- FCAR (Fc alpha receptor)
- FCER1G (Fc epsilon receptor Ig)
- FOXG1 (forkhead box G1)
- FOXI1 (forkhead box I1)
- GDPD5 (glycerophosphodiester phosphodiesterase domain containing 5)
- GMFB (glia maturation factor beta)
- GPC1 (glypican 1)
- GRB10 (growth factor receptor bound protein 10)
- GRIK1 (glutamate ionotropic receptor kainate type subunit 1)
- GRM1 (glutamate metabotropic receptor 1)
- GYS1 (glycogen synthase 1)
- HESX1 (HESX homeobox 1)
- HFE (homeostatic iron regulator)
- HHLA1 (HHLA1 neighbor of OC90)
- HIKESHI (heat shock protein nuclear import factor hikeshi)
- HLA-B (major histocompatibility complex, class I, B)
- HOOK1 (hook microtubule tethering protein 1)
- HPRT1 (hypoxanthine phosphoribosyltransferase 1)
- HRH4 (histamine receptor H4)
- HSD17B11 (hydroxysteroid 17-beta dehydrogenase 11)
- HSPH1 (heat shock protein family H (Hsp110) member 1)
- KIT (KIT proto-oncogene, receptor tyrosine kinase)
- KLF9 (KLF transcription factor 9)
- LCOR (ligand dependent nuclear receptor corepressor)
- MAB21L4 (mab-21 like 4)
- MAPKAPK2 (MAPK activated protein kinase 2)
- MELK (maternal embryonic leucine zipper kinase)
- METRN (meteorin, glial cell differentiation regulator)
- MOG (myelin oligodendrocyte glycoprotein)
- NOP14-AS1 (NOP14 antisense RNA 1)
- NOSIP (nitric oxide synthase interacting protein)
- NPEPL1 (aminopeptidase like 1)
- NREP (neuronal regeneration related protein)
- NRIP1 (nuclear receptor interacting protein 1)
- NUS1P3 (NUS1 pseudogene 3)
- PARP1 (poly(ADP-ribose) polymerase 1)
- PDX1 (pancreatic and duodenal homeobox 1)
- PHGDH (phosphoglycerate dehydrogenase)
- PLEKHM1 (pleckstrin homology and RUN domain containing M1)
- PLS1 (plastin 1)
- PSMD2 (proteasome 26S subunit ubiquitin receptor, non-ATPase 2)
- PTK2B (protein tyrosine kinase 2 beta)
- PUM2 (pumilio RNA binding family member 2)
- RAB11B (RAB11B, member RAS oncogene family)
- RAB3GAP1 (RAB3 GTPase activating protein catalytic subunit 1)
- RBM15B (RNA binding motif protein 15B)
- RECK (reversion inducing cysteine rich protein with kazal motifs)
- RPL18 (ribosomal protein L18)
- SCP2 (sterol carrier protein 2)
- SGCB (sarcoglycan beta)
- SMC1A (structural maintenance of chromosomes 1A)
- SORBS3 (sorbin and SH3 domain containing 3)
- STAT3 (signal transducer and activator of transcription 3)
- STX4 (syntaxin 4)
- SYNGR3 (synaptogyrin 3)
- TBP (TATA-box binding protein)
- TCERG1 (transcription elongation regulator 1)
- TIMP2 (TIMP metallopeptidase inhibitor 2)
- TNFRSF21 (TNF receptor superfamily member 21)
- TPD52L2 (TPD52 like 2)
- TRIM13 (tripartite motif containing 13)
- ZMIZ1 (zinc finger MIZ-type containing 1)
- ZMYM2 (zinc finger MYM-type containing 2)
- ZNF586 (zinc finger protein 586)
